# CPC001 HA1E 6H-cucurbitacin i-10.0

Organism: Homo sapiens
Source: Enrichr library LINCS L1000 Chem Pert
Set type: genes differentially expressed after treatment with a drug or compound
Resource: https://clue.io/

Up-regulated or higher (85):
MTMR7, MT1G, CFH, CBLL1, ZNF586, LILRB3, TBC1D1, TGFBR2, SMC1A, IGLV6-57, MEIS3P1, C2CD5, FZD9, NOX4, CTF1, ADGRE5, CCL25, ASRGL1, NRF1, NCR3, DTL, ARHGAP12, CDH3, TAOK2, IGFBP1,
GPATCH1, CDHR1, ARHGEF6, DTNA, HAVCR1, HSPH1, NTRK2, BTF3P11, RNF34, PPWD1, ADH5, SLC27A3, CYP2W1, FN1, IL16, ARHGDIA, RAD50, TRIM13, PHGDH, EPS15, ABHD2, NBR1, PSMF1, INVS, SOX4,
KDM4C, ABCA4, ADCYAP1, JMJD7, MVB12B, HSP90B1, TAF1A, WASHC3, ECD, CCNA2, NR0B2, IFT57, PPP6R1, ADRA1A, TADA3, NR0B1, MELK, KRT4, P2RY2, AP2S1, BMP3, APOE, AMZ2, DICER1, IGHM,
ITGB3, CNOT6, HEMK1, PTK2B, MAP2K2, ECPAS, EDA, PTPRC, TNK2, GRM4

Down-regulated or lower (51):
- BLOC1S1 (biogenesis of lysosomal organelles complex 1 subunit 1)
- EHMT1 (euchromatic histone lysine methyltransferase 1)
- EHD3 (EH domain containing 3)
- RECK (reversion inducing cysteine rich protein with kazal motifs)
- SATB1 (SATB homeobox 1)
- CD82 (CD82 molecule)
- REX1BD (required for excision 1-B domain containing)
- RAC2 (Rac family small GTPase 2)
- TSPAN4 (tetraspanin 4)
- PTPN1 (protein tyrosine phosphatase non-receptor type 1)
- NPC1 (NPC intracellular cholesterol transporter 1)
- OPLAH (5-oxoprolinase, ATP-hydrolysing)
- HLA-DMA (major histocompatibility complex, class II, DM alpha)
- NOTCH1 (notch receptor 1)
- ATP7A (ATPase copper transporting alpha)
- ANO10 (anoctamin 10)
- CALML5 (calmodulin like 5)
- H4C4 (H4 clustered histone 4)
- PAIP1 (poly(A) binding protein interacting protein 1)
- ADSL (adenylosuccinate lyase)
- GATA3 (GATA binding protein 3)
- CCL5 (C-C motif chemokine ligand 5)
- CARMIL1 (capping protein regulator and myosin 1 linker 1)
- CELF2 (CUGBP Elav-like family member 2)
- C11orf71 (chromosome 11 open reading frame 71)
- HEBP1 (heme binding protein 1)
- PTPRF (protein tyrosine phosphatase receptor type F)
- CHD7 (chromodomain helicase DNA binding protein 7)
- SPAG7 (sperm associated antigen 7)
- CCDC59 (coiled-coil domain containing 59)
- CYP2A7 (cytochrome P450 family 2 subfamily A member 7)
- ABHD6 (abhydrolase domain containing 6, acylglycerol lipase)
- FKBP4 (FKBP prolyl isomerase 4)
- NUS1P3 (NUS1 pseudogene 3)
- DNASE1L1 (deoxyribonuclease 1 like 1)
- AKR1C1 (aldo-keto reductase family 1 member C1)
- ADK (adenosine kinase)
- HESX1 (HESX homeobox 1)
- FBN1 (fibrillin 1)
- NALF2 (NALCN channel auxiliary factor 2)
- PRCP (prolylcarboxypeptidase)
- ST6GAL1 (ST6 beta-galactoside alpha-2,6-sialyltransferase 1)
- DKK3 (dickkopf Wnt signaling pathway inhibitor 3)
- CDKN2D (cyclin dependent kinase inhibitor 2D)
- MAPKAPK2 (MAPK activated protein kinase 2)
- BABAM2 (BRISC and BRCA1 A complex member 2)
- ASAP3 (ArfGAP with SH3 domain, ankyrin repeat and PH domain 3)
- WDR83OS (WD repeat domain 83 opposite strand)
- CYP3A43 (cytochrome P450 family 3 subfamily A member 43)
- FDFT1 (farnesyl-diphosphate farnesyltransferase 1)
- CD320 (CD320 molecule)
